Organism: Homo sapiens
Source: Enrichr library Disease Perturbations from GEO
Set type: genes differentially expressed in disease samples or models against controls
Resource: http://www.ncbi.nlm.nih.gov/geo/

Up-regulated or higher (375):
FANCI, BARD1, IGLV1-44, RRM2, POLE2, ZNF684, ZBP1, ELOVL3, LOC100291190, TXNDC5, XAF1, DTL, TNNT1, RGS1, SKA1, CMPK2, MT1X, ENPP2, CREM, OIP5, KIF14, NEXN, BIRC5, IGKV4-1, FEN1,
PKMYT1, ESPL1, IFIT1, RMI2, RASGEF1B, RTP4, USP18, MILR1, CDCA8, CYAT1, SIGLEC1, RRP7A, EGR3, CCNE2, KIF2C, PTX3, CENPA, SAMD9L, MX1, IGHG4, EGR2, OLFM4, STIL, KCTD14, SDSL,
LOC100290320, PRC1, PARP12, LINC00487, CD274, H2BC17, CKAP2L, EGR1, MZB1, SPATS2L, KIF18A, TOP2A, DDX60, HINT3, MPO, TTK, PARP11, MELK, MND1, RAD54L, EZH2, MASTL, TTTY15, PNPT1, CDC6,
IGLV2-23, MT1F, CCL8, LGALS3BP, CD38, IL15RA, SIGLEC16, IGHG2, LOC100289612, SERPING1, SACK1D, PDIA4, BPI, EIF1AY, NCAPH, CASP7, IGKV3-20, CENPE, OASL, CDT1, C2, ERCC6L, TK1, MMP8, C1QC,
BATF2, MKI67, SLC27A2, ACP2, NCAPG, H1-0, IRF7, TCF19, IGHG1, IGKV1D-13, CENPM, IGLJ3, ANKRD22, DUSP5, GBP4, UBE2C, OAS3, IFIT3, DEFB1, CDC20, CDCA2, LMNB2, ERI1, STAP1, IGLV3-16,
GBP5, PGAP1, CENPU, DEPDC1B, MCEMP1, MYBL2, WARS1, DSCC1, RIN2, CMKLR1, SCO2, GZMB, CCL2, APOBR, FXYD6, RGL1, EPHB2, SLC3A2, LOC100290557, LOC730101, LOC731424, PSAT1, DEPDC1, GMNN, IL6,
MT1HL1, MCM4, TCN1, RAD51, SLC26A8, PSMG1, SKA3, ID1, GALM, DDX3Y, FOXM1, FGF13, TUBG1, VRK2, GINS1, TRIP13, LOC729810, IFI6, GGH, CCNA2, IFIH1, UBE2T, H4C15, IGK, DNASE2,
CTLA4, LOC100293440, IFI35, RNASE1, MARCO, CLEC4D, NEK2, CNP, SUCNR1, CKS1B, APOL3, CEP55, ISG15, TMT1B, L1TD1, LOC100292999, ANLN, CDC45, ZWILCH, LHFPL2, MYL6B, DCPS, P2RY2, SERPINB9P1, IGHV4-31,
UCK2, CDCA3, TOMM40L, DHCR24, MS4A4A, STAP2, IGLL3P, EMP1, CHEK1, PCLAF, KIF18B, KDM5D, RSAD2, NDC80, RNASE2, GBP1P1, FAM225A, PTTG1, NR1H3, TXLNGY, FANCL, CCRL2, CDCA5, CDK1, FBXO5,
VAMP5, BUB1B, HAVCR2, SPRYD4, PALM2AKAP2, LOC100287723, GBP1, EPSTI1, RAD51AP1, APOL6, TROAP, PDIA6, NET1, TIPIN, IL12RB2, DEPP1, AXL, IGLV4-60, CEACAM1, PSMC3, POLQ, GLMP, PLAC8, TPX2, LAP3,
HJURP, TNFRSF17, CTSL, DHX58, FABP5, KIF11, GLDC, TRIM6, MCM2, AURKB, KIF20A, LOC100290375, EXO1, PBK, CYP51A1, LINC01093, LAG3, ETV7, IFI27, FCGR1CP, PIWIL4, WDHD1, OAS2, GINS3, MCM10,
COXFA4L3, LOC652494, USP9Y, ZWINT, SAMD9, IFI44, GBP3, KIF15, PCNA, HP, LOC652493, SHCBP1, ORC1, SPAG5, SPC25, TCN2, NUSAP1, PLSCR1, JUP, IDO1, LOC645984, BAMBI, CCNA1, NRN1, FOSB,
RBBP8, NME1, HERC5, EPB41L3, LY6E, TMEM176A, TYMS, C3AR1, IGKV3D-15, MAD2L1, E2F7, AIM2, PLA2G4A, UBE2S, KLHDC7B, LOC100130100, HMMR, IGLV6-57, GCH1, PHF19, CKS2, GPR84, E2F8, MYDGF, FAM20A,
PLS3, LAMP3, MAFB, CES1, KIAA1958, UHRF1, GAS6, CXCL11, APOBEC3B, SDF2L1, TFEC, DLGAP5, CCNB1, PRDX4, G0S2, UTY, MTFR2, C1QB, FCGR1BP, NUF2, MT2A, TLR7, MYOF, JAK2, CAV1,
MTHFD2, IFI44L, CENPW, HESX1, BAK1, MT1E, CLEC5A, HES4, KIF4A, FBXO6, TMEM255A, IGLV7-43, IFIT2, OAS1, H2BC5, C1QA, USP30-AS1, PLK4, CXCL10, RUMY3, TIMM10, MANF, RPS4Y1, CDKN3, OTOF

Down-regulated or lower (224):
A2M-AS1, ADGRE3, ADIPOR1, AGAP5, AGAP7P, ALDH5A1, ALPL, AMIGO1, AMPD2, ANKRD30B, AOC2, AOC3, ARHGEF40, ASCC2, BAG1, BEND2, C19orf33, CA4, CABP5, CACNA2D3, CAMK1D, CASS4, CAVIN2, CBX7, CCN3,
CCNJL, CCR3, CD1C, CD302, CD93, CFAP161, CFAP45, CHI3L1, CMTM2, CNTNAP3, CNTNAP3B, CPA3, CPPED1, CREB5, CXCL5, CYBRD1, CYP27A1, DCAF12, DGAT2, DMBX1, DMTN, DPEP2, DPEP3, ECRG4, EIF4B,
ELAPOR1, EPB42, F13A1, F2RL1, FAM174A, FBXO7, FCGBP, FKBP1B, FKBP8, FLJ12120, FOXO3, FOXO3B, GGTA1P, GMPR, GNAZ, GNG11, GPR146, GRAMD1C, GUCD1, GYPC, HAGH, HBA1, HBB, HBD, HBG2,
HBZ, HCG27, HEY1, HGD, HLA-DQA1, HSDL2, HTATSF1P2, ID3, IGF2BP2, IKBIP, IL13RA1, IL1RAP, IMPA2, INKA2, ISL2, ITLN1, JAZF1, KATNBL1, KBTBD7, KCNJ2, KISS1R, KIT, KLC3, KLRB1, KRT1,
KRT23, LEF1-AS1, LGALS2, LINC00926, LINC01088, LOC100286909, LOC100292046, LOC100507006, LOC101928307, LOC101928893, LOC254896, LOC283588, LOC285628, LOC439911, LOC646470, LOC729083, LRRC75A, LRRN3, MAP2K3, MAP3K7CL, MAP7, MBNL3, MICAL2, MIMS2, MKRN1,
MLH3, MME, MPZL1, MXI1, MYL4, MYL9, NAP1L3, NECAB2, NELL2, NFXL1, NIBAN1, NINJ2, NOG, NRGN, NT5E, NUAK2, OAZ2, ODAD4, OLIG1, OR2W3, OSBP2, PBX1, PDZK1IP1, PF4V1, PI3,
PIK3IP1-DT, PINK1, PLAAT1, PROS1, PRSS33, PTP4A3, PVALB, R3HDM4, RBPMS2, RFLNB, RNF10, RNF182, RPGR, RPGRIP1, RPH3A, RSRP1, RTN1, RUBCNL, RUNDC3A, SDC2, SELENBP1, SEMG1, SESN3, SFRP2, SGK1,
SH3BGRL2, SHARPIN, SIGLEC17P, SLC14A1, SLC24A3, SLC25A37, SLC25A39, SLC45A4, SLC46A2, SLC4A1, SLC6A8, SLPI, SMIM24, SNCA, SPINK2, SPX, SRRD, ST6GALNAC2, STRADB, SULF2, TAFA1, TAGLN2, TCP11L2, THBD, TIGD3,
TMCC1, TMEM164, TMEM272, TMEM45B, TMOD1, TNFRSF10C, TRAPPC3L, TRBV27, TREM1, TRIM58, TSIX, TSPAN2, TSPAN5, UBBP2, UBXN6, UTS2, VIPR1, VWCE, WASF3, WLS, XIST, YBX3, YPEL3, ZCCHC18

Gene set: dengue disease DOID-12205 human GSE51808 sample 556
Study: GSE51808
